Organism: Homo sapiens
Source: Harmonizome dataset Tahoe Therapeutics Tahoe 100M Perturbation Atlas
Set type: drug perturbation
Association: gene-drug perturbation associations by differential expression of gene following drug perturbation
Measurement: gene expression by RNA-seq

Increased expression (100):
PM20D1, PDE4D, GAPDH, PDE10A, DST, DPP10, PITPNC1, COL5A2, PSD3, PRKN, BASP1, ATP2B1, HSP90AA1, SMOC1, MAML3, PDLIM5, PCBP2, DOCK5, PDE3A, MAP7, PTPRM, DYNC1H1, NT5C2, P3H2, INTS6,
SLC2A3, ESYT2, FMNL2, ZSWIM6, AUTS2, SMAD2, AGTPBP1, PDE7B, MCL1, HERC4, ADARB2, RAD51B, COL8A1, AGAP1, CHD1, CHL1, CTIF, CREB3L2, ANTXR1, NCOR2, LSAMP, ATP1B3, XYLT1, PLEKHA5, ITPK1,
SPOCK1, CACNA2D3, VCL, SLC44A1, CALM1, IMMP2L, HILPDA, SDK1, NRXN3, SLC2A13, NR4A3, KMT2E, CTBP2, APLP2, NFAT5, CADM2, WSB1, AKAP13, RERE, GPRC5A, RAB3B, ATXN1, FTL, POTEF, MT2A,
EPHA4, GREM2, HNRNPA1, NRDC, PTPN14, TGFBR1, PCDH15, ADARB1, RABGEF1, NR4A2, PRKAR1A, ARHGEF7, FBXL7, NHSL1, PABPC1, SEPTIN9, PLCB1, KYNU, P4HB, NR3C1, HDAC4, RAB31, NUCKS1, ITGA6, PHLDA1

Decreased expression (100):
NAMPT, HSPA5, EFNA5, MDM2, FN1, CDH11, TM4SF1, TXNRD1, NRCAM, CYP1B1, SLC7A2, TMSB10, TFPI2, ADAMTS6, SEMA3A, RPS24, ASPH, INHBA, PGK1, HLA-B, BMERB1, TRIO, TMSB4X, CANX, OSMR,
AKR1C1, DCBLD2, RPL4, SAMD4A, ZC3HAV1, ZEB2, PCBP3, COL4A5, NCOA7, TGFBI, HIF1A, RPL34, HSP90B1, SERPINB2, AHNAK, RPS21, TNPO1, ARF1, CFLAR, DDX5, PRRC2C, IFIH1, ABCC2, RBMS3, BZW1,
PRRC2B, EIF3A, HDLBP, ARFGEF2, PTMA, SEPTIN10, SLC25A37, CD55, IARS1, TNFRSF19, SLFN5, ZC3H12C, IFI16, TBXT, TFPI, ITGBL1, RPL26, SLC16A6, CREB5, IGF2R, RPL38, NPM1, RRBP1, HNRNPU, ZMYND8,
EIF1, ABL2, CD44, SLC38A1, SCN3A, STC1, RPL35A, SLC7A11, KDM3A, RPS6, CXCL8, ENO1, CEP95, ABLIM1, MON2, ANKRD28, ENAH, SAR1A, TPT1, MAP3K20, PHLDB2, RSRC2, AFG2A, PLCB4, SCD

Gene list: Palmatine (chloride)_NCI-H460
Palmatine (chloride) perturbation in NCI-H460 cell line (Tahoe Therapeutics)
